Organism: Homo sapiens
Source: Harmonizome dataset LINCS L1000 CMAP CRISPR Knockout Consensus Signatures
Set type: gene perturbation
Association: gene-gene associations by differential expression of gene A following perturbation of gene B
Measurement: gene expression by L1000 assay

Increased expression (250):
HS2ST1, TMEM158, VEGFA, CHAC1, GJA1, SPRED2, MMP1, REG1A, TGFBI, AOC1, GPNMB, HTRA1, TRIB2, IGFBP5, GAPDH, RCBTB2, ALOX5, MMP7, DKK1, IPO13, HEPH, SERPINB2, LEF1, LPAR6, LGALS4,
PTK2B, GSDMB, CTSD, PRAME, JAG1, DCT, SCN3A, NT5E, RUBCNL, TSPAN8, COCH, BMP4, SULT1C2, CEMIP, LCK, SNAI2, LGALS3, CLTB, LCP1, PLXNB2, PEG10, PLK2, CRYBG1, POSTN, SPOCK1,
ABCC3, AMIGO2, SERPINE2, ATP6V1D, BAMBI, MICAL2, DEFA5, ZFP36L1, CDC42EP3, SPON2, JCHAIN, PDLIM4, TAX1BP3, CDH17, MMP12, SH3GLB1, P3H2, PAK1, TST, ZDHHC6, POU2AF1, H2BC12, GRB7, TM9SF3, ARL8B,
ADAM9, CST1, SOX9, ACP3, ROBO1, XCL1, GREM1, CCL20, INAVA, TUG1, CXCL3, TMC5, CHST2, SLC3A2, MAGEA3, FGG, COL11A1, SLC7A5, PLIN2, EFNB2, NUPR1, INHBB, GADD45A, SLC39A14, MLPH,
KYNU, SAT1, PLEK2, KRT15, BIRC3, SERPINH1, ZNHIT6, KRT81, ARNT2, CEACAM1, OSBPL10, GNA11, COL6A3, TM4SF1, CNN3, GATA6, CYP1B1, HMGCS1, RNF43, WNT5B, MEIS2, MOK, KMO, ITGAV, GSDME,
DMPK, EPHB6, EXT1, ZEB1, GLS, GCNT3, CTSH, ATF4, OLFM4, REG3A, COL6A2, SLC5A6, SUN1, EPS8L3, COL5A2, DKK3, WT1, QPCT, ABCF1, PRSS3, SPINK1, PLAU, RELB, GPX2, TUBB2A,
CHI3L1, STK38L, USP3, PACSIN2, EPS8, JUP, PIEZO1, ADM, PTPRO, GALC, NIBAN1, KLK3, TNFRSF17, IFI6, AAMDC, H2BC5, TGFB1I1, HIRA, COL6A1, AZGP1, ACSL3, HPS4, GBP1, RBCK1, TM4SF20,
DPEP1, VGLL4, IFRD1, CLEC5A, GDF15, MMP11, DKK4, HDAC9, UXT, RND3, DEFA6, TMPRSS2, MYO5A, FKBP1A, CCND2, PFKM, CD46, FADS3, ACSL5, TRAPPC6A, RAB6A, PID1, DDAH1, SQSTM1, KLK2,
NPM3, TES, PDGFRA, VIL1, SWAP70, SMTN, SH3BGRL, THY1, CADM1, ITGA8, DENND2B, SMURF2, UCHL3, FGFR1, CXCL10, FEM1C, DIPK1A, PTPN22, MAF, CDK5RAP3, ATP2B1, COMT, CSRP3, APOB, ENC1,
HSPA6, PCP4, MUC13, CST4, LCN2, VPREB3, SPRY2, DGKA, SPRY4, CHIC2, MZB1, BTG1, HSPH1, P4HA1, HMOX1, FST, TPSAB1, INHBA, ATXN10, CXCL5, NAV2, HPCAL1, COL1A2, CD86, MCFD2

Decreased expression (248):
FIS1, MAP7, CLU, TSPAN13, STOM, CHEK2, CDCA4, TMEM47, HOXC6, OLFM1, WDR7, TCIM, PRDX2, CYBA, TCTA, STAT3, ESR1, BHLHE41, STXBP2, GAS1, IMPA2, ANOS1, TMT1A, TXNL4A, PBX1,
UGCG, SYNGR3, PLK1, ADIRF, AKAP7, SELL, PDGFRL, GNAS, SERPINA3, OPHN1, RETREG1, ADH1B, PXMP2, CXCL12, FABP4, TMSB15A, GNAI1, EEF1A2, BMP6, AKAP12, AQP1, COL9A3, HOPX, NLGN4X, LPCAT1,
TMEM243, RBBP4, SLPI, CTSC, LEPR, FGFR3, FBLN5, MYH10, RHOB, SEL1L3, PRPF4, LIMCH1, FMO2, BST2, PBK, GRB14, PCSK1, TGFBR2, CLDN10, FAM30A, SLC27A2, TRAM1, HSBP1, DCLK1, NFIB,
CDH3, XPO7, RCN2, CXCL14, ALPL, SOX11, SELENOP, TYROBP, MLF1, ENPP2, TFDP1, LAMA2, SPON1, ADCY3, ARPC1B, FOXC1, CPVL, NKX2-1, ETNPPL, KIF20A, PLSCR4, ECPAS, ACKR3, IFRD2, RNASEH2A,
ATP6V1G1, UPK1B, SIX1, CCNA2, AK1, ASF1B, KLF9, SCD5, PIGN, PRMT1, TENT5A, CST3, SERPINB9, WFDC2, PLTP, TCF4, CACNA2D2, ABCA8, B3GNT1, TFPI, PMP2, RUVBL1, IRX5, REEP1, TPGS2,
NNMT, SLC39A6, STMN2, SCAMP1, DCPH1, MEOX2, C3, TSPAN1, OSMR, PDZD2, CCL14, TAF9B, CEP43, MYBL2, RPA3, CYFIP2, ANKS1A, LMAN1, HNRNPL, MSLN, CDS1, KLF2, CGA, BSPRY, ASCL1,
INSIG1, KLHL23, TBC1D9, AKIRIN1, PTGIS, MBL2, FTO, GLTP, IGF2BP3, ZSCAN31, TCN1, SACS, GATM, MUC16, HIP1, KIF18A, RNF130, CMTM6, GUSBP3, KIF14, COX7B, IFITM1, SCGB1A1, ARL6IP5, ALDH1A1,
ECHDC3, RYR1, B3GALNT1, GINS2, KIF1B, PIN1, L1CAM, ARPC1A, PDAP1, CYB5A, CBFB, POLE2, NOLC1, NANOG, GCH1, SHTN1, BEX1, ST6GALNAC4, SNAP25, KIF23, CRIP1, ZWILCH, IFT81, GINS3, HSPB8,
TJP2, FAXDC2, SEMA6A, ESRP1, PPP2R2B, DAPK1, CPS1, RMI1, FKTN, CDCA3, FAM216A, EIF4G1, SETBP1, RDX, CRLF3, ERG, AGTR1, BAG1, CAVIN2, AHI1, LY6E, GRHPR, ID4, NUTF2, ANXA3,
COX4I1, TRIP13, SPARC, ADAM28, CRK, SORL1, ACYP1, GALNT11, MARCHF2, MNAT1, EML4, PNMA2, AQP3, ALDH5A1, TXNL1, LTBP2, MTHFD1, MYO5C, SRM, ITGB3, SLA, ABCA3, C19orf53

Gene list: MELTF
melanotransferrin (NCBI Entrez Gene Database, 4241)
Link: https://ncbi.nlm.nih.gov/gene/4241
